Gene set: Niclosamide (olamine)_HCT15
Species: Homo sapiens
Database: Harmonizome dataset Tahoe Therapeutics Tahoe 100M Perturbation Atlas
Description: Niclosamide (olamine) perturbation in HCT15 cell line (Tahoe Therapeutics)
Set type: drug perturbation
Association: gene-drug perturbation associations by differential expression of gene following drug perturbation
Measurement: gene expression by RNA-seq

Increased expression (100):
AHNAK, EEF2, TPT1, KRT18, MYH9, LOC112694756, HSPA5, TMSB10, ENO1, FTH1, NPM1, ERRFI1, DSCAM, PTMA, TBC1D22A, PLEC, NDRG1, HNRNPA2B1, RPL37A, ANKRD11, PRELID2, RPL11, PGK1, RPL13A, SPTAN1,
RPL26, OGA, ASPH, KRT8, GBE1, AGAP1, HDLBP, N4BP2L2, PFKFB3, PLAUR, BTBD9, IMMP2L, SPTBN1, EZR, EEF1A1, TAF15, RPS3, RPS27A, ARL6IP1, MCL1, PDIA4, RPS19, SERINC5, RPS6, RAB1A,
RPS8, BZW1, FLNA, RPLP2, TAS2R14, MYO9A, BNIP3L, HSP90AB1, LUC7L3, RPL12, SEC31A, TMTC2, SQSTM1, BACE2, RPLP1, YWHAE, HMGB2, ITGA2, GOLGB1, PRRC2C, MT2A, ARFGEF3, RPS12, RBM39, SLC7A11,
MKI67, EIF1, HNRNPH1, TTC17, DDIT4, NAP1L1, ESYT2, PPP1R15A, KDM3A, H1-0, HLA-C, GOLGA2, PATJ, RPL27A, MAP2K1, ATXN1, SNRNP200, SLC2A3, RPL19, RPL17-C18orf32, RPL18, RPS13, ARHGAP5, ANKRD12, ASNS

Decreased expression (100):
GAPDH, HSP90B1, HSP90AA1, P4HB, POTEF, PDIA3, PCBP2, FAT1, PABPC1, SCD, TOP2A, PCM1, RBPJ, PRKDC, EIF2AK1, VDAC1, TENM3, HILPDA, PTBP3, PHLDA1, TMBIM6, PRDX2, ACACA, TXNIP, DDX1,
MAP1LC3B, SRSF3, KDM2A, PFN1, HERPUD1, PUM1, TAPBP, BAG6, INSIG1, TRA2B, ASPM, NUCKS1, RBBP4, PIK3C2A, FARP1, XRCC5, CD46, SETD5, CYB5R3, ACTR2, CYP51A1, HELLS, SAMD8, TFG, UBR2,
NFIB, ITCH, IGF2BP2, AP3S1, FTL, CHMP2B, PAWR, APLP2, RHOA, TSC22D2, RBMX, CALM1, CCAR1, BRWD1, HSD17B12, GGNBP2, SERINC3, AGRN, RNF43, HMGCS1, KMT2E, HSPD1, DIAPH2, SPINT2, PER1,
CDK2AP2, SIN3A, TRAM1, RYBP, COQ10B, CNOT1, IMMP1L, MACROD2, UFM1, KIF2A, MICU1, PARP1, SNX3, KCTD3, TNKS2, LIN7C, ATP5F1B, ATP11B, CPSF7, SERP1, WBP2, LCOR, TPI1, ZC3H15, MORF4L2
